Organism: Homo sapiens
Source: Harmonizome dataset Tahoe Therapeutics Tahoe 100M Perturbation Atlas
Set type: drug perturbation
Association: gene-drug perturbation associations by differential expression of gene following drug perturbation
Measurement: gene expression by RNA-seq

Increased expression (100):
AKAP12, SAMD4B, RPS2, FTH1, RPS16, GAPDH, PITPNC1, WNK1, ANKRD11, PABPC1, HSP90AB1, CENPF, SEPTIN9, EEF1A1, SRRM2, RPS6, HSP90AA1, BRD2, SMAD3, HSPA8, NPM1, EIF3A, JMJD1C, EIF2AK2, MT2A,
RPL4, RERE, SYNE2, AKT2, MAP3K10, AGAP1, NUP98, VMP1, HUWE1, MYBL1, CCDC88A, FNDC3B, IMMP2L, NAP1L1, TPM3, PRRC2C, PCBP2, SSH2, HELLS, RPS12, RAD51B, EIF4G3, EPRS1, SMYD3, PLEKHG2,
PGAM4, NCOR2, MYADM, PUM1, FAF1, LARS1, ANGPTL4, SET, DIAPH3, SLC7A5, ATAD2, MKI67, ARIH1, STC2, LSM14A, HSPA9, SUPT5H, KIF5B, L1CAM, OSBPL8, FBXO17, JUN, ANO6, BAZ1B, RBM39,
BNIP3, HNRNPA1, HIVEP2, SMC1A, PHIP, ATF3, ARID1B, SMC4, SLK, SLC7A11, MYH9, KTN1, STAT1, SOX9, ABR, EIF1, SRSF4, USP34, NFE2L1, ARID1A, EZR, CA8, CTBP2, PDE3B, RPL37A

Decreased expression (100):
- HSP90B1 (heat shock protein 90 beta family member 1)
- HSPA5 (heat shock protein family A (Hsp70) member 5)
- CD44 (CD44 molecule (IN blood group))
- SCD (stearoyl-CoA desaturase)
- ACTN4 (actinin alpha 4)
- AHNAK (AHNAK nucleoprotein)
- TMSB10 (thymosin beta 10)
- SLC35F3 (solute carrier family 35 member F3)
- VIM (vimentin)
- TMEM123 (transmembrane protein 123)
- ANXA2 (annexin A2)
- TRIO (trio Rho guanine nucleotide exchange factor)
- CANX (calnexin)
- EGFR (epidermal growth factor receptor)
- PGK1 (phosphoglycerate kinase 1)
- KCNQ5 (potassium voltage-gated channel subfamily Q member 5)
- LDHA (lactate dehydrogenase A)
- VCL (vinculin)
- P4HB (prolyl 4-hydroxylase subunit beta)
- MYOF (myoferlin)
- ITGB1 (integrin subunit beta 1)
- HNRNPA2B1 (heterogeneous nuclear ribonucleoprotein A2/B1)
- ZNF780B (zinc finger protein 780B)
- RAP1B (RAP1B, member of RAS oncogene family)
- PSMC4 (proteasome 26S subunit, ATPase 4)
- MED29 (mediator complex subunit 29)
- UBASH3B (ubiquitin associated and SH3 domain containing B)
- CALR (calreticulin)
- SDK1 (sidekick cell adhesion molecule 1)
- EIF4G2 (eukaryotic translation initiation factor 4 gamma 2)
- ZCCHC7 (zinc finger CCHC-type containing 7)
- RPS24 (ribosomal protein S24)
- TPM1 (tropomyosin 1)
- PDIA3 (protein disulfide isomerase family A member 3)
- CD109 (CD109 molecule)
- MORF4L2 (mortality factor 4 like 2)
- ARL6IP1 (ARL6 interacting reticulophagy regulator 1)
- TMEM41B (transmembrane protein 41B)
- DDAH1 (dimethylarginine dimethylaminohydrolase 1)
- S100A6 (S100 calcium binding protein A6)
- RPS5 (ribosomal protein S5)
- EIF3K (eukaryotic translation initiation factor 3 subunit K)
- SBF2 (SET binding factor 2)
- CAV1 (caveolin 1)
- VDAC1 (voltage dependent anion channel 1)
- ADGRG6 (adhesion G protein-coupled receptor G6)
- PDIA4 (protein disulfide isomerase family A member 4)
- ARHGAP29 (Rho GTPase activating protein 29)
- BIRC6 (baculoviral IAP repeat containing 6)
- PRSS23 (serine protease 23)
- MACF1 (microtubule actin crosslinking factor 1)
- ZNF217 (zinc finger protein 217)
- PDE10A (phosphodiesterase 10A)
- KDM3A (lysine demethylase 3A)
- LOC112694756 (uncharaterized LOC112694756)
- SPINT2 (serine peptidase inhibitor, Kunitz type 2)
- H1-0 (H1.0 linker histone)
- RPL27A (ribosomal protein L27a)
- ENO1 (enolase 1)
- NPAS2 (neuronal PAS domain protein 2)
- HDLBP (high density lipoprotein binding protein)
- ITGA2 (integrin subunit alpha 2)
- SEC14L1 (SEC14 like lipid binding 1)
- S100A10 (S100 calcium binding protein A10)
- PJA2 (praja ring finger ubiquitin ligase 2)
- IFITM3 (interferon induced transmembrane protein 3)
- LGALS1 (galectin 1)
- MOB1A (MOB kinase activator 1A)
- MBNL2 (muscleblind like splicing regulator 2)
- RPS19 (ribosomal protein S19)
- BIRC3 (baculoviral IAP repeat containing 3)
- CALU (calumenin)
- POTEF (POTE ankyrin domain family member F)
- FHL2 (four and a half LIM domains 2)
- RPL12 (ribosomal protein L12)
- MEF2A (myocyte enhancer factor 2A)
- MYL12A (myosin light chain 12A)
- RASAL2 (RAS protein activator like 2)
- RPLP0 (ribosomal protein lateral stalk subunit P0)
- COPB2 (coat protein complex I subunit beta 2)
- CAP1 (cyclase associated actin cytoskeleton regulatory protein 1)
- COL11A1 (collagen type XI alpha 1 chain)
- PERP (p53 apoptosis effector related to PMP22)
- GCNT2 (glucosaminyl (N-acetyl) transferase 2 (I blood group))
- ERO1A (endoplasmic reticulum oxidoreductase 1 alpha)
- PDIA6 (protein disulfide isomerase family A member 6)
- POLR2A (RNA polymerase II subunit A)
- RPL35A (ribosomal protein L35a)
- DIAPH2 (diaphanous related formin 2)
- PTPN14 (protein tyrosine phosphatase non-receptor type 14)
- EXT1 (exostosin glycosyltransferase 1)
- ANTXR2 (ANTXR cell adhesion molecule 2)
- CD47 (CD47 molecule)
- NT5E (5'-nucleotidase ecto)
- ABLIM1 (actin binding LIM protein 1)
- AFAP1 (actin filament associated protein 1)
- CD59 (CD59 molecule (CD59 blood group))
- BSG (basigin (Ok blood group))
- TMED2 (transmembrane p24 trafficking protein 2)
- SEMA3C (semaphorin 3C)

Set: Idarubicin (hydrochloride)_PANC-1
Idarubicin (hydrochloride) perturbation in PANC-1 cell line (Tahoe Therapeutics)
